# CPC013 MCF7 24H-mls-0390945.0001-10.0

Organism: Homo sapiens
Source: Enrichr library LINCS L1000 Chem Pert
Set type: genes differentially expressed after treatment with a drug or compound
Resource: https://clue.io/

Up-regulated or higher (36):
- APOOL (apolipoprotein O like)
- PRR5 (proline rich 5)
- MTMR7 (myotubularin related protein 7)
- AKIRIN2-AS1
- ABCC5 (ATP binding cassette subfamily C member 5)
- HAVCR1 (hepatitis A virus cellular receptor 1)
- CEP76 (centrosomal protein 76)
- SRCAP (Snf2 related CREBBP activator protein)
- KIF17 (kinesin family member 17)
- CPD (carboxypeptidase D)
- IGF1R (insulin like growth factor 1 receptor)
- FSD1 (fibronectin type III and SPRY domain containing 1)
- DDX31 (DEAD-box helicase 31)
- TAPBPL (TAP binding protein like)
- MEIS3P1 (Meis homeobox 3 pseudogene 1)
- DTNA (dystrobrevin alpha)
- TM4SF1 (transmembrane 4 L six family member 1)
- KCTD14 (potassium channel tetramerization domain containing 14)
- IFNA14 (interferon alpha 14)
- NR0B2 (nuclear receptor subfamily 0 group B member 2)
- PIGF (phosphatidylinositol glycan anchor biosynthesis class F)
- ITGA2 (integrin subunit alpha 2)
- MRM2 (mitochondrial rRNA methyltransferase 2)
- ZNF10 (zinc finger protein 10)
- PGAM1 (phosphoglycerate mutase 1)
- LILRB3 (leukocyte immunoglobulin like receptor B3)
- SNHG20 (small nucleolar RNA host gene 20)
- EIF5 (eukaryotic translation initiation factor 5)
- COMMD8 (COMM domain containing 8)
- CTNNAL1 (catenin alpha like 1)
- ATP6V0C (ATPase H+ transporting V0 subunit c)
- PRPF18 (pre-mRNA processing factor 18)
- NR0B1 (nuclear receptor subfamily 0 group B member 1)
- PIN1P1 (peptidylprolyl cis/trans isomerase, NIMA-interacting 1 pseudogene 1)
- NBR1 (NBR1 autophagy cargo receptor)
- MAP2K3 (mitogen-activated protein kinase kinase 3)

Down-regulated or lower (15):
- GAPDH (glyceraldehyde-3-phosphate dehydrogenase)
- HLTF (helicase like transcription factor)
- CPNE3 (copine 3)
- RETREG2 (reticulophagy regulator family member 2)
- AKAP13 (A-kinase anchoring protein 13)
- DLEC1 (DLEC1 cilia and flagella associated protein)
- CCDC33 (coiled-coil domain containing 33)
- CCDC40 (coiled-coil domain 40 molecular ruler complex subunit)
- ALDH4A1 (aldehyde dehydrogenase 4 family member A1)
- SGCB (sarcoglycan beta)
- ADM (adrenomedullin)
- ADCY9 (adenylate cyclase 9)
- CASP2 (caspase 2)
- ATP6V0A2 (ATPase H+ transporting V0 subunit a2)
- BIRC3 (baculoviral IAP repeat containing 3)
